NFE2L2 KO MOUSE GSE867 CREEDSID GENE 726 DOWN
Mus musculus (genes given as human orthologs), ChEA3 benchmark signatures

Content: genes that go down after a single transcription factor is knocked out, knocked down or overexpressed (GEO study)

Genes (198):
B2M, UBC, RSRP1, ID2, LY6E, CLU, ARL5A, KRTCAP2, SLC44A1, OTC, UGP2, ELOB, AZGP1, ACLY, RDH11, F7, TTR, FMO1, GBP3, DMGDH, ALDOB, SNRPE, PSMB9, COX7B, UGT1A10,
RPL41, OAT, FABP1, ADIPOR2, GNG5, PLK3, ALAS1, KDELR1, ATP5MK, ATL2, UQCRC2, GNAI2, ORM2, APOB, PGRMC1, MST1, NDFIP1, DIO1, NOP10, IGF1, HAL, THRSP, SLC31A1, POLR2L, TOMM7,
CXCL9, NDUFAB1, CHD4, DBI, SPG21, ZFP36L1, SLC25A25, HAMP, PDCD4, MIA2, RPL34, CYP26A1, GSTM3, REEP6, RPS28, GLRX3, C9, GSTM1, HSD3B7, TCN2, SNX9, ERRFI1, CFHR1, ZAP70, NNMT,
MT2A, ME1, RPS26, GSTP1, SLC22A1, MXD4, UQCR10, CEBPB, PZP, GSTA3, ALDH1A1, FBP1, HSPE1, NDUFA7, ORM1, AQP8, ACSL5, C3, G6PC1, NDUFA5, COX6A1, S100A10, DAP, GSTZ1, IYD,
HAO2, HIF1A, PAH, TMSB4X, BHMT2, UOX, SLIRP, LAPTM4A, BAG3, MARCO, HPX, DCN, ARPC2, PRDX1, PCDHA12, DSTN, ALDH9A1, RGN, LECT2, RPL37, SLC25A15, IMPA1, DNAAF10, CPS1, ATP5PF,
C2CD2, CMTM8, F9, TAT, ELOVL6, QDPR, PIGR, MBL2, RPL5, PSEN2, GDPD3, RNF11, ARG1, AASS, EPN1, APOC1, XDH, DUSP1, ORMDL3, ACAA2, TRA2B, CFHR2, ETHE1, IGFBP1, CYB5B,
ALB, RIDA, MMUT, EPHX1, SLC25A19, UBL5, FMO3, RPS24, MARCHF6, RNPEPL1, PRODH2, PGM2, CP, TEX261, PRDX4, FASN, ITM2B, FABP5, COX6C, PRLR, TAB2, CD47, FGG, SEC61G, APCS,
TMEM176A, ALDH2, TFPI2, TUBB3, PSMB8, LST1, CD5L, CYP2E1, JUND, COX17, ZBTB20, DDIT4, PTP4A1, CDO1, COX7C, GPAM, ABCC3, ZC3H3, NDUFB5, SREBF1, CYB5R3, AMBP, NFE2L2
